Organism: Homo sapiens
Source: Enrichr library LINCS L1000 Chem Pert
Set type: genes differentially expressed after treatment with a drug or compound
Resource: https://clue.io/

Up-regulated or higher (143):
- ACBD3 (acyl-CoA binding domain containing 3)
- AHNAK2 (AHNAK nucleoprotein 2)
- AREG (amphiregulin)
- ARFIP2 (ARF interacting protein 2)
- ARHGEF2 (Rho/Rac guanine nucleotide exchange factor 2)
- ARMCX2 (armadillo repeat containing X-linked 2)
- ASS1 (argininosuccinate synthase 1)
- ATF4 (activating transcription factor 4)
- ATP9A (ATPase phospholipid transporting 9A)
- BEX1 (brain expressed X-linked 1)
- CADPS2 (calcium dependent secretion activator 2)
- CAMLG (calcium modulating ligand)
- CCNB1IP1 (cyclin B1 interacting protein 1)
- CCPG1 (cell cycle progression 1)
- CD24 (CD24 molecule)
- CD44 (CD44 molecule (IN blood group))
- CD55 (CD55 molecule (Cromer blood group))
- CHI3L1 (chitinase 3 like 1)
- COMP (cartilage oligomeric matrix protein)
- COPA (coat protein complex I subunit alpha)
- CYFIP2 (cytoplasmic FMR1 interacting protein 2)
- DDAH1 (dimethylarginine dimethylaminohydrolase 1)
- DDIT3 (DNA damage inducible transcript 3)
- DEPTOR (DEP domain containing MTOR interacting protein)
- DNAJB2 (DnaJ heat shock protein family (Hsp40) member B2)
- DNAJC12 (DnaJ heat shock protein family (Hsp40) member C12)
- EDNRA (endothelin receptor type A)
- EEF1D (eukaryotic translation elongation factor 1 delta)
- EGR1 (early growth response 1)
- EIF2AK3 (eukaryotic translation initiation factor 2 alpha kinase 3)
- EIF4B (eukaryotic translation initiation factor 4B)
- ERBB2 (erb-b2 receptor tyrosine kinase 2)
- ERBB3 (erb-b2 receptor tyrosine kinase 3)
- ETV1 (ETS variant transcription factor 1)
- FAM8A1 (family with sequence similarity 8 member A1)
- FOXO4 (forkhead box O4)
- GABARAP (GABA type A receptor-associated protein)
- GAS1 (growth arrest specific 1)
- GFUS (GDP-L-fucose synthase)
- GOLGB1 (golgin B1)
- GUSBP3 (GUSB pseudogene 3)
- H2BC12 (H2B clustered histone 12)
- HBP1 (HMG-box transcription factor 1)
- HDAC6 (histone deacetylase 6)
- HDLBP (high density lipoprotein binding protein)
- HOOK2 (hook microtubule tethering protein 2)
- ICA1 (islet cell autoantigen 1)
- IDS (iduronate 2-sulfatase)
- IGBP1 (immunoglobulin binding protein 1)
- IGF1R (insulin like growth factor 1 receptor)
- IMPDH2 (inosine monophosphate dehydrogenase 2)
- INSM1 (INSM transcriptional repressor 1)
- IRS2 (insulin receptor substrate 2)
- ITPR2 (inositol 1,4,5-trisphosphate receptor type 2)
- ITPRID2 (ITPR interacting domain containing 2)
- JAM3 (junctional adhesion molecule 3)
- JUND (JunD proto-oncogene, AP-1 transcription factor subunit)
- KCNN4 (potassium calcium-activated channel subfamily N member 4)
- KDELR3 (KDEL endoplasmic reticulum protein retention receptor 3)
- KDM5B (lysine demethylase 5B)
- KLF5 (KLF transcription factor 5)
- LDLR (low density lipoprotein receptor)
- LETMD1 (LETM1 domain containing 1)
- LGALS4 (galectin 4)
- LOC399491
- LOX (lysyl oxidase)
- LPAR2 (lysophosphatidic acid receptor 2)
- LRIG1 (leucine rich repeats and immunoglobulin like domains 1)
- MAFF (MAF bZIP transcription factor F)
- MAGED1 (MAGE family member D1)
- MAGED2 (MAGE family member D2)
- MANSC1 (MANSC domain containing 1)
- ME2 (malic enzyme 2)
- MEX3C (mex-3 RNA binding family member C)
- MFAP5 (microfibril associated protein 5)
- MOCOS (molybdenum cofactor sulfurase)
- MTA1 (metastasis associated 1)
- MVP (major vault protein)
- MYO6 (myosin VI)
- NEAT1 (nuclear paraspeckle assembly transcript 1)
- NELL2 (neural EGFL like 2)
- NOP53 (NOP53 ribosome biogenesis factor)
- NPC1 (NPC intracellular cholesterol transporter 1)
- NPIPA1 (nuclear pore complex interacting protein family member A1)
- NPTX2 (neuronal pentraxin 2)
- NR4A2 (nuclear receptor subfamily 4 group A member 2)
- NT5E (5'-nucleotidase ecto)
- NUPR1 (nuclear protein 1, transcriptional regulator)
- OAS1 (2'-5'-oligoadenylate synthetase 1)
- OBSL1 (obscurin like cytoskeletal adaptor 1)
- OGT (O-linked N-acetylglucosamine (GlcNAc) transferase)
- P4HTM (prolyl 4-hydroxylase, transmembrane)
- PILRB (paired immunoglobin like type 2 receptor beta)
- PJA2 (praja ring finger ubiquitin ligase 2)
- PKD1P1 (polycystin 1, transient receptor potential channel interacting pseudogene 1)
- PNKP (polynucleotide kinase 3'-phosphatase)
- PNRC1 (proline rich nuclear receptor coactivator 1)
- POLD4 (DNA polymerase delta 4, accessory subunit)
- POLR1D (RNA polymerase I and III subunit D)
- PRAF2 (PRA1 domain family member 2)
- RABAC1 (Rab acceptor 1)
- RALGAPA1 (Ral GTPase activating protein catalytic subunit alpha 1)
- RALGDS (ral guanine nucleotide dissociation stimulator)
- RETREG1 (reticulophagy regulator 1)
- RETREG2 (reticulophagy regulator family member 2)
- RNASE4 (ribonuclease A family member 4)
- ROBO1 (roundabout guidance receptor 1)
- RPL36 (ribosomal protein L36)
- RPS6KA2 (ribosomal protein S6 kinase A2)
- SEC31A (SEC31 homolog A, COPII component)
- SERINC3 (serine incorporator 3)
- SLC1A4 (solute carrier family 1 member 4)
- SLC25A14 (solute carrier family 25 member 14)
- SLC6A15 (solute carrier family 6 member 15)
- SNHG32 (small nucleolar RNA host gene 32)
- SQSTM1 (sequestosome 1)
- SSR4 (signal sequence receptor subunit 4)
- STK38L (serine/threonine kinase 38 like)
- STX1A (syntaxin 1A)
- SULF1 (sulfatase 1)
- SYBU (syntabulin)
- SYNJ2 (synaptojanin 2)
- SYT11 (synaptotagmin 11)
- TBC1D8B (TBC1 domain family member 8B)
- TBL2 (transducin beta like 2)
- TENT5A (terminal nucleotidyltransferase 5A)
- THBS4 (thrombospondin 4)
- TIPARP (TCDD inducible poly(ADP-ribose) polymerase)
- TMC5 (transmembrane channel like 5)
- TMEM45A (transmembrane protein 45A)
- TOX3 (TOX high mobility group box family member 3)
- TP53 (tumor protein p53)
- TPM2 (tropomyosin 2)
- TPP1 (tripeptidyl peptidase 1)
- TSC2 (TSC complex subunit 2)
- TTC3 (tetratricopeptide repeat domain 3)
- UCHL1 (ubiquitin C-terminal hydrolase L1)
- UFM1 (ubiquitin fold modifier 1)
- UXT (ubiquitously expressed prefoldin like chaperone)
- WDR45 (WD repeat domain 45)
- WIPI1 (WD repeat domain, phosphoinositide interacting 1)
- XBP1 (X-box binding protein 1)
- ZMAT3 (zinc finger matrin-type 3)

Down-regulated or lower (106):
- ABCG2 (ATP binding cassette subfamily G member 2 (JR blood group))
- AKR1C2 (aldo-keto reductase family 1 member C2)
- ALDH3A1 (aldehyde dehydrogenase 3 family member A1)
- ALDOC (aldolase, fructose-bisphosphate C)
- ALOX5 (arachidonate 5-lipoxygenase)
- ANPEP (alanyl aminopeptidase, membrane)
- ARHGDIB (Rho GDP dissociation inhibitor beta)
- ATAD2 (ATPase family AAA domain containing 2)
- C1S (complement C1s)
- C7 (complement C7)
- CALB1 (calbindin 1)
- CCDC86 (coiled-coil domain containing 86)
- CCNA2 (cyclin A2)
- CCND3 (cyclin D3)
- CCNE2 (cyclin E2)
- CD36 (CD36 molecule (CD36 blood group))
- CD69 (CD69 molecule)
- CDC25A (cell division cycle 25A)
- CDC42 (cell division cycle 42)
- CHEK1 (checkpoint kinase 1)
- COL4A6 (collagen type IV alpha 6 chain)
- CSTA (cystatin A)
- CTNNAL1 (catenin alpha like 1)
- CTSC (cathepsin C)
- CXCL12 (C-X-C motif chemokine ligand 12)
- CYP3A5 (cytochrome P450 family 3 subfamily A member 5)
- DUSP2 (dual specificity phosphatase 2)
- ECI2 (enoyl-CoA delta isomerase 2)
- EFEMP1 (EGF-like fibulin extracellular matrix protein 1)
- EPB41L2 (erythrocyte membrane protein band 4.1 like 2)
- FABP4 (fatty acid binding protein 4)
- FABP5 (fatty acid binding protein 5)
- FABP6 (fatty acid binding protein 6)
- FEN1 (flap structure-specific endonuclease 1)
- GCLC (glutamate-cysteine ligase catalytic subunit)
- GCLM (glutamate-cysteine ligase modifier subunit)
- GINS1 (GINS complex subunit 1)
- GINS2 (GINS complex subunit 2)
- GLIPR1 (GLI pathogenesis related 1)
- GRWD1 (glutamate rich WD repeat containing 1)
- H2AX (H2A.X variant histone)
- H4C3 (H4 clustered histone 3)
- HACD3 (3-hydroxyacyl-CoA dehydratase 3)
- HOXA5 (homeobox A5)
- HPGD (15-hydroxyprostaglandin dehydrogenase)
- HPRT1 (hypoxanthine phosphoribosyltransferase 1)
- HSPA1A (heat shock protein family A (Hsp70) member 1A)
- HSPA8 (heat shock protein family A (Hsp70) member 8)
- HSPB1 (heat shock protein family B (small) member 1)
- HSPB8 (heat shock protein family B (small) member 8)
- HSPH1 (heat shock protein family H (Hsp110) member 1)
- ID3 (inhibitor of DNA binding 3)
- IL1R1 (interleukin 1 receptor type 1)
- IL1R2 (interleukin 1 receptor type 2)
- KCNJ16 (potassium inwardly rectifying channel subfamily J member 16)
- KCTD12 (potassium channel tetramerization domain containing 12)
- KIF20A (kinesin family member 20A)
- KRT19 (keratin 19)
- LCP1 (lymphocyte cytosolic protein 1)
- LMNB1 (lamin B1)
- LSM1 (LSM1 homolog, mRNA degradation associated)
- MCM10 (minichromosome maintenance 10 replication initiation factor)
- MLLT11 (MLLT11 transcription factor 7 cofactor)
- MYBL2 (MYB proto-oncogene like 2)
- MYH10 (myosin heavy chain 10)
- NAT1 (N-acetyltransferase 1)
- NLRP2 (NLR family pyrin domain containing 2)
- NR2F2 (nuclear receptor subfamily 2 group F member 2)
- NT5DC2 (5'-nucleotidase domain containing 2)
- OIP5 (Opa interacting protein 5)
- PBK (PDZ binding kinase)
- PCP4 (Purkinje cell protein 4)
- PDGFRA (platelet derived growth factor receptor alpha)
- PDZK1 (PDZ domain containing 1)
- PKIA (cAMP-dependent protein kinase inhibitor alpha)
- PLAC8 (placenta associated 8)
- POLE2 (DNA polymerase epsilon 2, accessory subunit)
- PRDX1 (peroxiredoxin 1)
- PRKCA (protein kinase C alpha)
- PSMB9 (proteasome 20S subunit beta 9)
- PSME3 (proteasome activator subunit 3)
- PTGDS (prostaglandin D2 synthase)
- PXMP2 (peroxisomal membrane protein 2)
- RRM2 (ribonucleotide reductase regulatory subunit M2)
- S100A10 (S100 calcium binding protein A10)
- S100A4 (S100 calcium binding protein A4)
- SERPINA1 (serpin family A member 1)
- SGK1 (serum/glucocorticoid regulated kinase 1)
- SHCBP1 (SHC binding and spindle associated 1)
- SKP2 (S-phase kinase associated protein 2)
- SLC2A5 (solute carrier family 2 member 5)
- SNX10 (sorting nexin 10)
- SORL1 (sortilin related receptor 1)
- SPAG6 (sperm associated antigen 6)
- STMN1 (stathmin 1)
- TACC1 (transforming acidic coiled-coil containing protein 1)
- TACSTD2 (tumor associated calcium signal transducer 2)
- TAL1 (TAL bHLH transcription factor 1, erythroid differentiation factor)
- TFRC (transferrin receptor)
- TIMM8B (translocase of inner mitochondrial membrane 8 homolog B)
- TMEM14A (transmembrane protein 14A)
- TMPO (thymopoietin)
- TRIM14 (tripartite motif containing 14)
- TUBB2A (tubulin beta 2A class IIa)
- TUBG1 (tubulin gamma 1)
- VTCN1 (V-set domain containing T cell activation inhibitor 1)

Set: LJP008 A375 24H-GSK-1059615-10
